# TSSC4

Organism: Homo sapiens
Source: Harmonizome dataset CM4AI KOLF21J CRISPRi Gene Perturbation Atlas
Set type: gene perturbation
Association: gene-gene perturbation associations by differential expression of gene A following perturbation of gene B
Measurement: gene expression by RNA-seq

tumor suppressing subtransferable candidate 4. This gene is one of several tumor-suppressing subtransferable fragments located in the imprinted gene domain of 11p15.5, an important tumor-suppressor gene region. Alterations in this region have been associated with the Beckwith-Wiedemann syndrome, Wilms tumor, rhabdomyosarcoma, adrenocortical carcinoma, and lung, ovarian, and breast cancer. This gene is located among several imprinted genes; however, this gene, as well as the pan-hematopoietic expression gene (PHEMX), escapes imprinting. This gene may play a role in malignancies and disease that involve this region. Several transcript variants encoding two different isoforms have been found for this gene. [provided by RefSeq, Jul 2014] (NCBI Entrez Gene Database, 10078)

Increased expression (187):
ENTHD1, TRPA1, COL17A1, NOXA1, PTGDR, MPPED1, REN, ULBP3, ZNF366, IL36G, KRT222, CXCR6, VNN2, SLC6A4, AMH, B3GNT8, NPIPB7, TPPP, TAS2R60, RAMACL, S100A5, CRB1, ITIH3, AKR1C2, SLC22A7,
FAM9C, TRIM77, BTK, NXPH4, HEATR9, EPHB3, HMX3, DCAF4L1, NOXO1, OC90, SMIM5, COL15A1, SPNS2, HBZ, TDRD1, LBX2, ADAMTS15, LGALS4, PNCK, SSTR5, BLK, PKP1, PGAM4, LIPN, CHRNG,
SPMIP10, GATA5, TSPAN8, DOK2, ADRB1, IQCF1, ABCC11, UNC93A, TLE7, P3R3URF, CCDC198, CABCOCO1, H3C15, RHEX, LITAFD, SHC4, PLEK2, NPAP1, PLEKHG7, NDRG1, GPR4, OR2A25, LBHD1, CBLN3, OR52D1,
ADGRG1, TBX5, C1QL2, PRR4, S100B, CACNG2, PLB1, LOC114841035, PTGIR, AGXT2, ZMYND15, STMND1, PLGLB1, PSORS1C1, MYBPH, SEC14L3, GH1, WFDC10A, GCM2, LRRK2, CPO, SMIM22, SCML4, LCNL1, DYDC1,
JSRP1, WFDC6, OLFML1, GABRR2, LMOD2, MS4A7, NACA2, PROZ, CATIP, FGR, SNTN, CNGB1, LOXL4, ICAM2, IRX5, SFTA2, RIIAD1, RBP4, BTBD19, BTBD16, FOXS1, STAP1, ART1, RAB7B, ATP6V0D2,
A1CF, SCNN1D, TEX38, LHX3, SDSL, CDH22, DEFB135, POU4F1, NAT16, LOC124902694, BMP8B, IL15, MEPCE, IL3RA, RABGEF1, VPS33B, FGF1, NTNG1, UPK2, NQO2, SH3D19, SAE1, CAMK2A, CYP2C8, SCRN1,
TSHZ3, BTNL2, MYL6B, GOT1, SPICP3, SAR1A, FYTTD1, AMN1, GPRIN3, ATRAID, ABCF3, NPIPB13, MYO1D, APP, RNASE6, SPOCK2, AZI2, GOLGA6C, CALHM2, S100A2, SLC16A6, SYT1, H4C1, ALPK1, ITPA,
GJC1, DENND4A, NPTN, GOLGA1, VPS35, LTO1, PHC3, THOC1, TXK, ADIPOR2, PPP2R2B, CSKMT

Decreased expression (102):
ZNF233 SLC25A32 COX7A1 PNMA8C CD38 GPR179 OPN1SW FRMPD1 ZNF804B PRDM1 KLLN RNF7 ASMT KLHL31 SLC23A3 OR2AG2 COL24A1 BMPR2 CNTN3 CYP3A4 OR2A1 SYCP1 ZEB2 ZBTB41 SH2D6
DNAJC28 DCAF12L2 ZGLP1 RIBC1 CASQ1 SV2C CFP CCDC158 TMPPE PDIA4 RABL2B SEMA6C ZNF699 PRMT1 TCEAL1 PALB2 STIMATE SUSD6 ZNF26 SNX25 PI4KB ZNF326 ASXL3 HS3ST3A1 SMIM29
SPSB1 REEP2 XKR9 ZNF608 SLC33A1 PDE1C TCTN3 CHST12 ADAM21 CCNA1 CRHR2 SERINC2 PDHX SEMG1 SMPD2 PDZD7 MID2 MAMSTR RBM46 C1orf167 CRYBA4 DUSP3 DMAC1 AKAP5 PTPRB
PCDHB16 RPS6KL1 ALKBH1 OOEP ETHE1 C1orf52 H2AJ KCNH7 MYH10 GCN1 CAMK2N1 CHD7 SND1 RASSF2 CHAF1B STX7 SETD2 RIMKLB HGS SGTA TMEM250 SPG7 IGSF9B PPP2CB ADAMTS18
HSD17B11 GNAS
